Set: Term survivors short long ovarian, PMC5370013 (Table1)
Species: Homo sapiens
Database: Enrichr library Table Mining of CRISPR Studies
Study: PMC5370013
Set type: hits from tables of published CRISPR screens

Genes (33):
STAT1, VDR, CEBPB, JAZF1, IFI16, FOSL2, MAFF, MKRN1, ELF3, TRPS1, BCL6, PEG3, HIVEP2, POU2F3, STAT3, NR1D2, ELF4, ZFP36L2, BHLHE40, GATA6, ARID5B, MYB, GTF3A, SLC39A10, SMAD1,
FOXQ1, ID2, KLF6, ZC3HAV1, BCL11A, PARP12, KLF13, ATXN7
